Organism: Homo sapiens
Source: Enrichr library LINCS L1000 Chem Pert
Set type: genes differentially expressed after treatment with a drug or compound
Resource: https://clue.io/

Up-regulated or higher (45):
GUCY1B1, NAXD, CD40, DLGAP4, CCNH, CLCN7, DLGAP1, DDX19A, ABCA1, GLO1, CAPN6, DSG2, APLNR, CRB1, PTK2B, NTRK2, CHRDL1, ANKRD10, RAD50, ARL4C, BATF, ICAM1, ANKRD26, CD84, RASGRF1,
SORBS3, TAF1A, CLPX, BHLHE40, IFNA2, ZNF287, CLTB, CA14, CD44, CROCCP3, NOTCH1, ALG8, HUS1, CACNA1D, CBFA2T2, GUCY1B2, ITGA2, C5, CCHCR1, ARHGAP28

Down-regulated or lower (57):
REX1BD, NR1H2, DPM3, CRY2, ANGEL2, ABCG1, NOLC1, WASHC3, OXCT1, ARHGAP26, DDX28, GNL3L, NRIP2, CCNK, TRIM13, ATG4A, CEP97, DGCR6L, SLC19A4P, LYRM1, IL22RA1, ADRA1A, CTDP1, GJB3, PDE4DIP,
IPO13, ZNF443, ACOX1, BEX4, H2BC8, FOXC2, GARRE1, KDR, AVEN, CDK17, NALF2, BTN3A1, CD80, NRIP3, BGN, DDX31, NAV2, CLEC1B, PPFIBP2, IGFBP6, ALDOA, AURKA, ALDH9A1, PLEKHH3, CALM1,
GFPT1, BRD4, PUS7L, FPGS, CORO1A, ARHGAP25, GRM1

Gene list: CPC014 HCC515 6H-hy-50878-10.0
